# Tirabrutinib_SW 900

Organism: Homo sapiens
Source: Harmonizome dataset Tahoe Therapeutics Tahoe 100M Perturbation Atlas
Set type: drug perturbation
Association: gene-drug perturbation associations by differential expression of gene following drug perturbation
Measurement: gene expression by RNA-seq

Tirabrutinib perturbation in SW 900 cell line (Tahoe Therapeutics)

Increased expression (100):
GAPDH, ITGA2, NAMPT, GBE1, ASPH, FNDC3B, CENPF, OSMR, NRP1, NRIP1, HIF1A, TXNIP, FN1, GLIS3, AHR, DST, ITGA1, ABCA1, DCBLD2, MCTP2, CD44, MAP4K4, ETV6, NDRG1, SMAD3,
PRELID2, EXT1, PLOD2, SMOX, DOCK5, CTNNB1, TXNRD1, MKI67, GPCPD1, AKAP12, TMEM156, B4GALT5, EFNA5, PPFIBP1, VEGFC, TFPI, BNIP3, ZNF292, MBD5, UBR5, WWTR1, TPR, ATP2B4, CAB39, PTK2,
ATP2B1, PELO, ADD3, SMYD3, PABPC1, HS2ST1, NPC1, FNBP1, RUNX2, TBC1D8, PTBP3, MAP3K5, MT2A, FTH1, MAP3K9, FOXP1, NPM1, ITGB1, RICTOR, P4HA1, ITGB5, SLTM, PHLDA1, SVIL, ANKRD28,
TOP2A, TGFBR2, SYNJ2, RB1CC1, TOP1, ASPM, PRRC2C, ZMYND8, ERO1A, SPRED1, APLP2, YWHAZ, AKAP9, IL6ST, ASAP1, PHC2, IFI16, RNF24, PTPN14, PTPRD, HSP90AB1, GALNT2, LAMA4, CDH11, SHB

Decreased expression (100):
NRG1 HSPA5 HSP90B1 CYP1B1 PTGS2 INTS6 CXCL8 SLC5A3 SQSTM1 ZSWIM6 RABGEF1 HLA-B TMSB10 AEBP2 CADM1 TMSB4X TPT1 MRPS6 SERPINE2 ACTG1 PALLD LRRC23 SEMA4A S100A6 TFPI2
GFPT1 CANX PDLIM5 TENM4 STC2 PTMA ERO1B AHRR SOX5 PDIA4 SPDYA ABL2 SCD RAB7A SOD2 IER3 FBN1 TUFT1 POU2F2 VCL CCDC138 RPS24 MMP13 ZCCHC7 KCNMA1
HSPH1 LAMB3 SLC35F3 GRB10 UBAP2 HNRNPH1 IGFBP5 S100A10 RTN3 SLC25A37 DNAH5 CLIP2 IFI6 OSBPL8 LMNA SEMA5A APBB2 FMNL2 CTSD HMGA2 P4HA2 CLIC4 LIMCH1 UBC ELOVL5
DNAJA1 MTSS1 CRK LARP1B SFRP1 RAB1A P4HB JUN HIVEP2 NUFIP2 DUSP6 HILPDA NABP1 PDIA3 ARIH1 BICD1 RPS6KC1 CTBP2 EIF2AK3 AGO3 HS6ST3 ATP1B3 TTC23L FBXO11 NPAS1
